Organism: Homo sapiens
Source: Harmonizome dataset Tahoe Therapeutics Tahoe 100M Perturbation Atlas
Set type: drug perturbation
Association: gene-drug perturbation associations by differential expression of gene following drug perturbation
Measurement: gene expression by RNA-seq

Increased expression (100):
IGFBP5, HSPA5, FMNL2, HSP90B1, DST, PDIA4, IFRD1, HSP90AB1, WSB1, TIMP3, UBR5, PLOD2, CD109, MACROD2, HILPDA, PFKFB4, ANXA2, ACSL3, COPA, KDM5B, VCL, ASPH, FNDC3B, INSIG1, ABTB2,
HIVEP3, RBPJ, AKAP12, HSP90AA1, SFTPA2, LDHA, MYOF, VIM, JUN, ERRFI1, TLE4, ZYX, ENO1, HBP1, PHF21A, CDC73, CTNNB1, PGK1, CADM1, TANC1, KDM3A, PDLIM5, PRKD1, ATP1A4, CTTNBP2,
RLF, KIRREL1, YWHAG, KMT2C, CALR, PLIN2, SCD, ABL2, ADM, RYBP, CSNK1A1, SPTBN1, HNRNPA2B1, NPR2, RBM39, NEDD4, EIF4H, ITGA3, EYA1, UTRN, POLR2A, TMEM178B, FYN, TRA2A, RNF213,
NLGN1, ZC3H11A, KHDRBS3, CABIN1, MCL1, APLP2, SETBP1, DYRK1A, KMT2E, PLAT, MAML3, CEMIP2, IGF2BP3, MACF1, FBXO7, NPM1, SDC2, NEDD4L, LRRC23, SMAD3, FOS, SOX5, FOSB, CTNND1, EXT1

Decreased expression (100):
GAPDH, MT2A, MAGI2, MDGA2, ACTG1, IFI16, NAV2, COL19A1, IMMP2L, GPC6, TNFRSF19, PITPNC1, BACE2, SCFD2, SBF2, CPEB2, PRKRIP1, CUX1, RUNX1, HLA-B, NUCKS1, ICAM1, ITPR1, CENPF, RPS19,
SRPK2, RPL19, LOC112694756, MT1X, ANKRD12, BMPR2, GNAQ, RPLP1, RO60, RPL30, MKI67, SEPTIN7, PKM, POM121, RPLP2, TOP2A, TNPO3, SGO2, RPS8, RPL34, SEMA5A, RPS23, CBFB, UHMK1, PHLDA1,
TMEM123, CCDC91, MTDH, EGLN3, SRSF11, EEF2, POM121C, ZMYND8, TM4SF1, RPL36, ITGB8, RHOBTB3, VTI1A, BRAF, SEMA3A, SERPINA3, TAX1BP1, OSMR, CD74, TAPBP, ARL6IP1, RPS24, CTSD, SNX14, CDK14,
MRPS6, RPL32, HMGA1, LARGE1, ARPC2, RNF19A, UBE3C, FBXL7, SSH1, IL6ST, SCLT1, RPS13, AHCYL2, PPP1R12B, NHSL1, GRID1, FOSL1, RPL9, RSRC1, UBE2K, EIF1, ZFR, ZNF704, PACS1, ACTN4

Gene list: Lumateperone (tosylate)_C32
Lumateperone (tosylate) perturbation in C32 cell line (Tahoe Therapeutics)
